Organism: Homo sapiens
Source: Enrichr library L1000 Kinase and GPCR Perturbations
Set type: genes differentially expressed after knockdown, knockout, mutation or overexpression of the named gene
Resource: https://clue.io/

Up-regulated or higher (300):
ACAP2, ACKR5, ACSL6, ACVR1B, ADAM5, ADCYAP1R1, ADGRG3, ADGRV1, ADSS2, AKAP13, AKIRIN2-AS1, AKT2, ALDOAP2, ALPI, ANKMY1, AQR, ARFGEF2, ARNT, ARSB, ARSD, ASIC3, ASTN1, ATP9B, ATXN3, BAG4,
BAIAP2L2, BAK1, BAP1, BAZ1B, BCAP29, BCL9, BCLAF1, BCO1, BLTP3B, BRINP2, BTG4, BTNL3, C22orf31, C5AR2, C6orf47, CABP5, CACNG5, CAPN10, CATSPERZ, CCDC82, CCDC93, CCN4, CCT8L2, CD28, CDH20,
CDK5R2, CDX2, CEACAM4, CHRNA10, CHRNB4, CIB2, CIRSR, CMKLR2, CRHR1, CSRNP3, CUL7, CYLC1, CYP2A7P1, CYP2W1, CYP4F8, DCTN2, DDX43, DDX49, DIAPH3, DLG4, DLX6, DNAJC16, DNASE1, DOCK1, DOCK10,
DRC8, DUSP6, EEA1, EIF4G3, ENTPD7, EPB41L1, EPB41L5, EPOR, EPPK1, EXOSC4, EXTL3, FAM106A, FAM168B, FAM182B, FCGR1A, FGF12, FGF22, FLJ11292, FMOD, FOXC2, FOXD3, FUT2, FXYD7, GALNS, GBF1,
GBX1, GCM1, GCNT4, GDPD2, GFM1, GNL3LP1, GNPAT, GPATCH1, GPR135, GPR162, GPR75, GSTCD, GUCY1A2, HCFC1, HMGA2, HNF4A, HNF4G, HOOK2, HS3ST3B1, HTR7, ID2B, IGF2R, IL17A, IL18RAP, IL19,
IL3, INPP4A, INSL6, IZUMO4, KAT6A, KCNC4, KCNH4, KCNJ13, KCNJ9, KDM4D, KIAA1654, KIF25-AS1, KIF26B, KIF2A, KIF5C, KNL1, KTN1, LAMA1, LATS1, LDHAL6B, LIMS3, LIN37, LINC00588, LINC00652, LINC02249,
LOC283683, LPAL2, LPAR2, LRFN3, LRP3, LSR, LY6G6E, MADD, MAGEL2, MAGI1, MAP1A, MAP3K3, MAPK11, MAPK13, MAPK4, MAST2, MAU2, MBTPS1, MCF2, MCFD2, MEFV, MEGF8, MEOX2, MGC2889, MMP1,
MOGS, MON2, MROH9, MRPS12, MTCH1, MTOR, MYO1A, MYO5A, NAALAD2, NAGLU, NAV3, NCBP1, NCLN, NCOA3, NENF, NFIL3, NMT1, NSD3, NUP133, OPRM1, OR3A2, OR7A17, OR7E24, P2RX3, PBXIP1,
PCDHA2, PCNX2, PCSK5, PDGFD, PDZD7, PHF20L1, PHKG2, PI4KB, PIK3C3, PITPNM3, PKDREJ, PLCB3, POM121L9P, PPFIA3, PRDM5, PRKDC, PRMT2, PRPH2, PRUNE1, PTDSS2, PTGDR, PTPN21, PTPN6, PURG, PVR,
PYHIN1, R3HDM1, RAB2A, RAB31, RARB, RBP3, RGR, RNF185, RNF40, RNLS, RPS2P45, S100G, S1PR2, SBNO1, SDK2, SEL1L, SETDB1, SGCD, SH3PXD2A, SHARPIN, SHBG, SLC11A1, SLC15A1, SLC2A11, SLC35F5,
SLC39A9, SLC6A16, SLC6A2, SLC7A4, SLC9A8, SLCO1A2, SLIT3, SMPD1, SNCG, SNRNP200, SOCS3, SPECC1L, SPP1, SPTLC3, STK25, STK38, SYNJ1, TAOK2, TAOK3, TBC1D1, TBC1D12, TBC1D8B, TCF25, TCHH, TEDAR,
TK2, TMEM121, TMOD2, TNFSF15, TP53TG5, TRBC2, TREH, TRIM15, TRMT44, TXK, TYRO3, UBXN1, UNC5C, UNC93A, USP29, USP39, VCPIP1, WAC, WDR48, WDTC1, WNT8B, YLPM1, ZCWPW1, ZNF493, ZZEF1

Down-regulated or lower (300):
SNAPC3 PATZ1 NECTIN1 CAMK4 IDI2-AS1 LRAT MYT1 DLGAP1 PLK4 PRODH2 DDX5 ST8SIA2 RFXAP POLD1 KRT32 CACNA1B CSTF2 REEP2 RFC3 FUBP1 LHX5 IKBKB ARK2N BRCA2 ERBB3
POU3F4 ADPRH CACNG1 RFC2 WDHD1 POLDIP3 SCLY LTK H4C4 HTR5A ASIC4 RUNX2 ZSCAN12 DOC2B AKAP10 TNK2 ANAPC10 POU3F3 DYNC2LI1 EHMT1 HR GNL3L CCL16 AURKA POU6F1
TAS2R4 ADAMTS8 HJURP AIRE KSR1 RPS3A INSRR RPUSD2 RFWD3 ACSM1 SLC12A1 MED27 USP49 ADM2 ZNF205-AS1 NUBP2 ZNF174 H2AC15 DUS2 SGF29 FGF23 FANCA MIER2 RPL27 SCAND2P
TACR1 ONECUT1 FGF6 MELTF NEUROG1 SYT2 CASP8AP2 TBC1D29P TRIM14 STRADA PIN4 PRPSAP2 ADCK2 JAK3 RXFP3 RRH GFRA3 QPCTL KCTD20 POU3F1 PCDHGC3 GDF2 EIF5A2 SLC22A2 SLC16A8
NCKIPSD PCDH1 NOCT RCVRN HSF2BP FRS3 EFCC1 IL11 DRG2 VAC14 ANXA2P1 DMC1 TRMT61A CRX ZIC4 GATA2 SLC27A2 KAT2A PRAMEF12 ATOSB WDR4 ONECUT2 BAIAP2 P2RX6 PAX9
SYDE1 CEP135 OR7C1 GJA1 GRM4 COL19A1 PHF2 GADD45A GRK1 ENOPH1 FRMD8 STK11 OR2B6 ZNF79 CRIP1 OBSCN EPHA5 TBC1D22A MVK FOXP3 KISS1 LOC399491 IDUA EXOG DENND3
RBMS2 BTC ZNF197 NAA80 SCCPDH SMG6 MRPS11 PADI1 REM1 KYAT1 S100A5 ADGRB1 NLRP1 RGS12 CNGB3 NPAS1 NR1I3 RGSL1 RUNX1 ZKSCAN1 GRM8 ATAD5 PARP1 TOP3A STX8
ZCCHC4 GSN-AS1 CASR AUNIP MKS1 TPSD1 TACO1 COMT TPSG1 BRIP1 PIGO TIMM8A SMAD9 PHAF1 CCL1 TRIM62 DUS4L RECQL5 NPHS2 TAB1 MED25 POM121 CPN2 DENND6B CDC25C
SMIM8 PHLPP1 CDC42EP4 USP32 TXNDC9 CLDN11 YY2 FOXN1 IKZF4 CCN1 NDST4 SLC6A5 CYP4A22 ERCC6L POLR3G HNRNPDL FKBP15 GALR1 C6orf15 CAMSAP1 IGHG1 PPARD BOK TSPY1 MSH6
COQ7 SERPINA3 ZNF446 EXOSC2 ULK2 H2BC15 VSX1 CCDC134 IL12A HLA-DOA PCDHGA9 TAAR3P BUB1 HCRT LYZL6 SELL NUFIP1 RPL7A CYB5R4 CENPI OPRL1 APOC4 NRP2 MBL1P PMS2P2
NLE1 SLC6A13 FARS2 COX10 MASP2 KRT33B LOC100130741 SSX3 HTR6 ROS1 LFNG LOC155060 E2F1 MKRN7P CDC42EP2 DKFZP434A062 UCP3 ERAP2 CYTH3 ADAM20 AQP2 XPNPEP3 SOX14 KMT2D CA5A
COQ3 BTBD7 IFNA6 MAL CDK13 PAX7 HFE CSNK1E KANSL3 CHAT AZGP1P1 BTN2A3P GRM1 MCM10 PPARA POLR3F BMP3 RHO RPS14 PFKFB4 LDB3 TNXB SIKE1 PPIL6 KIR2DL1

Gene set: PKN2 knockdown 96h HA1E
